Silenced gene: FLNC
Species: Homo sapiens
Database: CM4AI KOLF21J CRISPRi Gene Perturbation Atlas, Harmonizome

Up-regulated genes (241):
AK3 FAM221B CCDC27 CLEC18A GOLGA8M SEC61A2 CDCA8 OR52H1 CDX4 WDR64 GRAP DRC7 OR1L6 HMX1 ANKS4B FAM89B EXOC3L1 SIGLEC10 PCYT2 CCDC116 S100B ZNF843 GNA15 CTAG2 NOTUM
GBP6 PEX11A UBE2G2 CASP4 CLDN2 MAN2A2 KCNK3 ACOD1 FMO1 NTRK1 INPP5B FCGR2A KIAA0825 SFTA2 EPHA10 AOC1 CD80 BCL2A1 CCN3 KCNA2 SCN10A ARL14EPL PGM1 NGB OPALIN
ANKRD22 PTPN22 P2RX1 DNAAF19 GPR52 SLC30A8 MS4A13 OTOF PASD1 HAP1 KATNIP LGALS2 ZAR1 TEX53 SLC28A3 TGM1 SLC7A9 C1orf74 POF1B PCDHGB3 SMIM38 HSPB9 TMIGD3 C13orf46 SLC22A14
GLP2R DPPA3 TCEA3 TCN1 RPH3A DBH CYP2C19 C16orf86 PLEKHG7 SPMIP9 DUSP23 GRIN2A RGPD4 TNFSF10 CP FNDC1 NIM1K CNTNAP4 MPO GPR151 ABRA ARHGAP36 GOLGA8T C1orf174 A3GALT2
ESR1 CDA GABRA4 MRLN MAGIX ERMN KIFC1 ROBO4 MANBA GOLGA6A CTRC FCMR ANGPTL8 TTR PPEF1 IL23A AHSG GLT1D1 ATP5MK TNNI2 MARCOL SLC15A2 HCAR1 EDAR MMP13
GATA5 TMPPE TMIE OLAH FRS3 XPNPEP2 SGCG SIPA1L2 KLK7 CPB2 MAPK10 EIF2S3B B4GALNT3 PDCD1 SPDYE4 SIX6 FOXI2 MLN SLC5A9 PPP2CB GUCY2D CIDEA SHISA7 ADGRA1 UNC13C
LCN2 MRPS5 FER1L5 TNIP3 PDZD9 CPEB3 TM4SF20 GYPE TBX1 KIF19 GTF2A1 CCNA1 ZAP70 RNF217 ZNF593OS FGD2 OR8D4 HBG2 DIABLO AKR7L PLN MRGBP AQP6 TYR LOC124901449
MUC20 ISLR2 ZHX2 SIGLEC9 ZNF780B SYTL4 SLC22A6 TNFRSF17 ISYNA1 FAM76B XRCC4 ADCY4 CCDC86 DEFB131B SMARCA4 HPX TBC1D32 PROP1 SEZ6L FOXA3 ELAVL4 ARSF ABCA3 SASH3 TUBA4B
ABCB1 SYCP2 CLEC4D EGR3 WSB1 UBL5 MKRN3 NSG2 CCR9 FAM167A EIF2S2 GNRH1 GCNT4 GOSR2 BTNL3 MAP3K7CL SPMAP1 IHH RBM24 CSNK2A3 LRRN4 GPR22 SLC17A3 PLPPR2 ALOX15B
BTG4 CEP72 PMP2 IGIP GBX2 WFDC6 PCDHB10 ALOX15 PCDHB8 FBLN5 GREM1 GJB1 AFP ITGB3 PAX2 ARRDC1
